Organism: Homo sapiens
Source: Harmonizome dataset CMAP Signatures of Differentially Expressed Genes for Small Molecules
Set type: small molecule perturbation
Association: gene-small molecule associations by differential expression of gene following small molecule perturbation
Measurement: gene expression by microarray

Increased expression (99):
- SYNGR1 (synaptogyrin 1)
- UBE3B (ubiquitin protein ligase E3B)
- NDE1 (nudE neurodevelopment protein 1)
- ARHGDIB (Rho GDP dissociation inhibitor beta)
- NUS1P3 (NUS1 pseudogene 3)
- GNA15 (G protein subunit alpha 15)
- GSPT1 (G1 to S phase transition 1)
- OTUD4 (OTU deubiquitinase 4)
- PPIA (peptidylprolyl isomerase A)
- PHC3 (polyhomeotic homolog 3)
- SMURF1 (SMAD specific E3 ubiquitin protein ligase 1)
- PXN (paxillin)
- TBC1D1 (TBC1 domain family member 1)
- TRIB2 (tribbles pseudokinase 2)
- OSBP2 (oxysterol binding protein 2)
- MAP3K20 (mitogen-activated protein kinase kinase kinase 20)
- EXTL3 (exostosin like glycosyltransferase 3)
- ATAD5 (ATPase family AAA domain containing 5)
- ADAMTS5 (ADAM metallopeptidase with thrombospondin type 1 motif 5)
- BCL11B (BCL11 transcription factor B)
- C22orf46P (chromosome 22 open reading frame 46, pseudogene)
- CLSPN (claspin)
- ZMYM2 (zinc finger MYM-type containing 2)
- USF2 (upstream transcription factor 2, c-fos interacting)
- ASPSCR1 (ASPSCR1 tether for SLC2A4, UBX domain containing)
- CCNO (cyclin O)
- ERCC4 (ERCC excision repair 4, endonuclease catalytic subunit)
- CDY1 (chromodomain Y-linked 1)
- PPP2R3A (protein phosphatase 2 regulatory subunit B''alpha)
- AFF4 (ALF transcription elongation factor 4)
- PCYT1A (phosphate cytidylyltransferase 1A, choline)
- CD44 (CD44 molecule (IN blood group))
- TMPO (thymopoietin)
- GON4L (gon-4 like)
- MAP3K9 (mitogen-activated protein kinase kinase kinase 9)
- INPP5B (inositol polyphosphate-5-phosphatase B)
- RANBP3 (RAN binding protein 3)
- SECISBP2L (SECIS binding protein 2 like)
- TAS2R10 (taste 2 receptor member 10)
- AKR1C1 (aldo-keto reductase family 1 member C1)
- GDPD5 (glycerophosphodiester phosphodiesterase domain containing 5)
- LY6D (lymphocyte antigen 6 family member D)
- HLA-G (major histocompatibility complex, class I, G)
- CBL (Cbl proto-oncogene)
- SLC25A21 (solute carrier family 25 member 21)
- ST3GAL5 (ST3 beta-galactoside alpha-2,3-sialyltransferase 5)
- GRB7 (growth factor receptor bound protein 7)
- GPR37 (G protein-coupled receptor 37)
- DLC1 (DLC1 Rho GTPase activating protein)
- VDAC3 (voltage dependent anion channel 3)
- ADAM15 (ADAM metallopeptidase domain 15)
- TRAPPC14 (trafficking protein particle complex subunit 14)
- MAPK14 (mitogen-activated protein kinase 14)
- OLFM1 (olfactomedin 1)
- ARRB1 (arrestin beta 1)
- XAB2 (XPA binding protein 2)
- CLCN7 (Cl-/H+ antiporter 7)
- VPS54 (VPS54 subunit of GARP complex)
- PRB1 (proline rich protein BstNI subfamily 1)
- SLC35A2 (solute carrier family 35 member A2)
- HTATSF1 (HIV-1 Tat specific factor 1)
- DYNC2LI1 (dynein cytoplasmic 2 light intermediate chain 1)
- PLCH1 (phospholipase C eta 1)
- MAFF (MAF bZIP transcription factor F)
- ARFGEF2 (ARF guanine nucleotide exchange factor 2)
- OGFR (opioid growth factor receptor)
- GPSM3 (G protein signaling modulator 3)
- RPS3A (ribosomal protein S3A)
- SUGP1 (SURP and G-patch domain containing 1)
- ULBP2 (UL16 binding protein 2)
- CALCOCO1 (calcium binding and coiled-coil domain 1)
- B9D1 (B9 domain containing 1)
- LILRB2 (leukocyte immunoglobulin like receptor B2)
- CGA (glycoprotein hormones, alpha polypeptide)
- MATK (megakaryocyte-associated tyrosine kinase)
- ERAP1 (endoplasmic reticulum aminopeptidase 1)
- NUMA1 (nuclear mitotic apparatus protein 1)
- NOP16 (NOP16 nucleolar protein)
- SPOCK3 (SPARC (osteonectin), cwcv and kazal like domains proteoglycan 3)
- GRM8 (glutamate metabotropic receptor 8)
- HLA-C (major histocompatibility complex, class I, C)
- ZNF219 (zinc finger protein 219)
- GUSBP3 (GUSB pseudogene 3)
- ADGRE5 (adhesion G protein-coupled receptor E5)
- ALOX12P2 (arachidonate 12-lipoxygenase pseudogene 2)
- LRRC23 (leucine rich repeat containing 23)
- KRIT1 (KRIT1 ankyrin repeat containing)
- ARHGAP35 (Rho GTPase activating protein 35)
- QKI (QKI, KH domain containing RNA binding)
- CDKAL1 (CDKAL1 threonylcarbamoyladenosine tRNA methylthiotransferase)
- KLF9 (KLF transcription factor 9)
- RNF19B (ring finger protein 19B)
- NDUFAF5 (NADH:ubiquinone oxidoreductase complex assembly factor 5)
- PTGER3 (prostaglandin E receptor 3)
- ING4 (inhibitor of growth family member 4)
- SEMA3F (semaphorin 3F)
- RBFOX1 (RNA binding fox-1 homolog 1)
- PDGFA (platelet derived growth factor subunit A)
- NR2F6 (nuclear receptor subfamily 2 group F member 6)

Decreased expression (99):
- MC1R (melanocortin 1 receptor)
- CBX4 (chromobox 4)
- WDCP (WD repeat and coiled coil containing)
- MED15 (mediator complex subunit 15)
- C1orf56 (chromosome 1 open reading frame 56)
- TCTN2 (tectonic family member 2)
- ANKZF1 (ankyrin repeat and zinc finger peptidyl tRNA hydrolase 1)
- ZNF675 (zinc finger protein 675)
- UBXN6 (UBX domain protein 6)
- SIRAL2 (SIR2 antiphage like 2)
- B4GALT2 (beta-1,4-galactosyltransferase 2)
- TRAPPC2 (trafficking protein particle complex subunit 2)
- CDK3 (cyclin dependent kinase 3)
- ELMO3 (engulfment and cell motility 3)
- LRP5 (LDL receptor related protein 5)
- LRCH3 (leucine rich repeats and calponin homology domain containing 3)
- B4GALNT1 (beta-1,4-N-acetyl-galactosaminyltransferase 1)
- PLEKHO1 (pleckstrin homology domain containing O1)
- NPY5R (neuropeptide Y receptor Y5)
- SLC29A3 (solute carrier family 29 member 3)
- EFNA3 (ephrin A3)
- STX5 (syntaxin 5)
- ZNF211 (zinc finger protein 211)
- C5 (complement C5)
- KLF7 (KLF transcription factor 7)
- BTF3P11 (basic transcription factor 3 pseudogene 11)
- YEATS2 (YEATS domain containing 2)
- FKBP10 (FKBP prolyl isomerase 10)
- C1orf115 (chromosome 1 open reading frame 115)
- NSD1 (nuclear receptor binding SET domain protein 1)
- KCNS3 (potassium voltage-gated channel modifier subfamily S member 3)
- SCAI (suppressor of cancer cell invasion)
- CASKIN2 (CASK interacting protein 2)
- PC (pyruvate carboxylase)
- FBXO22 (F-box protein 22)
- ISG15 (ISG15 ubiquitin like modifier)
- JMJD4 (jumonji domain containing 4)
- ZNF573 (zinc finger protein 573)
- VPS37B (VPS37B subunit of ESCRT-I)
- FOXRED2 (FAD dependent oxidoreductase domain containing 2)
- MVD (mevalonate diphosphate decarboxylase)
- CISH (cytokine inducible SH2 containing protein)
- CAPG (capping actin protein, gelsolin like)
- ZNF165 (zinc finger protein 165)
- LRP6 (LDL receptor related protein 6)
- MTMR12 (myotubularin related protein 12)
- VAV1 (vav guanine nucleotide exchange factor 1)
- MRPL44 (mitochondrial ribosomal protein L44)
- STAG3L1 (STAG3 cohesin complex component like 1 (pseudogene))
- RAB3IL1 (RAB3A interacting protein like 1)
- ZNF432 (zinc finger protein 432)
- CENPT (centromere protein T)
- JADE1 (jade family PHD finger 1)
- RTL10 (retrotransposon Gag like 10)
- DTWD1 (DTW motif tRNA-uridine aminocarboxypropyltransferase 1)
- STAG3L4 (STAG3 cohesin complex component like 4 (pseudogene))
- GALNT14 (polypeptide N-acetylgalactosaminyltransferase 14)
- DHX8 (DEAH-box helicase 8)
- TRNAU1AP (tRNA selenocysteine 1 associated protein 1)
- GLI3 (GLI family zinc finger 3)
- KRT13 (keratin 13)
- IL17RA (interleukin 17 receptor A)
- MAN2B1 (mannosidase alpha class 2B member 1)
- BBS7 (Bardet-Biedl syndrome 7)
- PRSS22 (serine protease 22)
- PCSK7 (proprotein convertase subtilisin/kexin type 7)
- IFNGR2 (interferon gamma receptor 2)
- RPS17P5 (ribosomal protein S17 pseudogene 5)
- C6orf47 (chromosome 6 open reading frame 47)
- CPPED1 (calcineurin like phosphoesterase domain containing 1)
- CUL9 (cullin 9)
- FOXA1 (forkhead box A1)
- ZXDC (ZXD family zinc finger C)
- USP5 (ubiquitin specific peptidase 5)
- HLA-DRB1 (major histocompatibility complex, class II, DR beta 1)
- RSPH14 (radial spoke head 14 homolog)
- KYAT1 (kynurenine aminotransferase 1)
- TRIM25 (tripartite motif containing 25)
- LAMA3 (laminin subunit alpha 3)
- RAD54L2 (RAD54 like 2)
- WDR19 (WD repeat domain 19)
- GAB2 (GRB2 associated binding protein 2)
- STARD13 (StAR related lipid transfer domain containing 13)
- GTF3C5 (general transcription factor IIIC subunit 5)
- TEAD3 (TEA domain transcription factor 3)
- RNF19A (ring finger protein 19A, RBR E3 ubiquitin protein ligase)
- AMBRA1 (autophagy and beclin 1 regulator 1)
- CASP3 (caspase 3)
- SOX12 (SRY-box transcription factor 12)
- VGF (VGF nerve growth factor inducible)
- MACROH2A2 (macroH2A.2 histone)
- INPP5E (inositol polyphosphate-5-phosphatase E)
- THBS3 (thrombospondin 3)
- ONECUT2 (one cut homeobox 2)
- STAG3 (STAG3 cohesin complex component)
- ARHGAP11A (Rho GTPase activating protein 11A)
- PLD2 (phospholipase D2)
- ARHGEF5 (Rho guanine nucleotide exchange factor 5)
- PLIN3 (perilipin 3)

Gene set: trichostatin A-6222
